Gene list: Balsalazide (sodium hydrate)_RPMI-7951
Species: Homo sapiens
Database: Harmonizome dataset Tahoe Therapeutics Tahoe 100M Perturbation Atlas
Description: Balsalazide (sodium hydrate) perturbation in RPMI-7951 cell line (Tahoe Therapeutics)
Set type: drug perturbation
Association: gene-drug perturbation associations by differential expression of gene following drug perturbation
Measurement: gene expression by RNA-seq

Increased expression (100):
VEGFA COL5A1 NAV2 BHLHE40 COL7A1 SERPINE1 FHIT KCNMA1 OGT IGFBP3 MYH9 SMAD3 COL6A1 NRP1 GBE1 FTH1 MLPH TMEM178B SLC6A6 HIVEP2 DIP2C SPTBN1 MMP2 FAT1 TRIO
PLEC ZNF638 ECE1 LHFPL2 FOSL1 ANO6 HDAC9 RUNX1 GRB10 ITPR1 MYOF PHC3 TGM2 ABCA1 SPARC JARID2 C1D CTNNA1 EPAS1 SPOCK1 SH3PXD2A MGAT5 HIVEP3 IFI44L AKAP9
SHB MAML2 SMG1 ZBTB38 TENT5A RNF213 VPS41 MACF1 EEF2 SMYD3 ITPR3 PMEPA1 IMMP2L TIMP2 ESYT2 ASH1L KMT2C SVIL ATP13A3 PPP1R15A KLC1 IGF2BP2 FLNB GYS1 KLF7
UTRN YEATS2 EXOC4 ZHX2 ARRDC3 ARHGAP32 KDM5B AGPAT5 PRRC2B RNF144A SAMD4A SRRM2 PHLDA1 ZEB2 PICALM AEBP1 P4HA1 MX1 PDE8A MAP4K4 BBS9 PRELID2 USP47 DST CADM1

Decreased expression (100):
STC1, VIM, TIMP3, MT2A, HSPA5, B2M, NDRG1, GAPDH, COL1A2, TFPI2, HSP90B1, ASPH, IFI6, TMSB10, ITGB1, FN1, PTMA, GOLGA4, PSD3, TPT1, CXCL8, PGK1, ANGPTL4, CDH13, TPM4,
HLA-B, STAT1, CEMIP, S100A6, RRBP1, NAMPT, GLIS3, TMEM158, CANX, RAD21, LRRFIP1, GNAS, CAVIN1, PDIA3, FRMD4A, LDHA, NUCKS1, ARPC2, SEPTIN7, EIF1, CALM2, RPS24, IL1B, HSP90AA1, PLOD2,
RAB1A, LMAN1, HNRNPA2B1, HSP90AB1, NAP1L1, SBF2, CALU, ANKRD12, EML5, IER3, SAMD9, P4HA2, DCBLD2, RPL31, DSTN, RPL12, RABGEF1, TFG, IQCJ-SCHIP1, RPL23, ZBTB20, MMP14, CENPF, NT5E, FNDC3B,
DSCAM, FTL, TMEM263, DNER, RPL34, NUMB, WSB1, RPL26, AKAP12, FAM162A, CCDC138, ABL2, MAP3K2, KDM3A, MT1E, HM13, CD44, BZW1, RPS21, S100A9, RPS27A, IGFBP7, ARL6IP1, SYNCRIP, BLZF1
